# lubiprostone DB01046 mouse GSE18327 sample 2778

Organism: Mus musculus
Source: Enrichr library Drug Perturbations from GEO
Set type: genes differentially expressed after treatment with a drug or compound
Resource: http://www.ncbi.nlm.nih.gov/geo/

Up-regulated or higher (253):
Acadl, Pacsin2, Lasp1, Mmp7, Apoa1, Rpl13, Mt2, S100a6, Oasl2, Reg3g, Atp1a1, Slc35g1, Jchain, Pla2g2a, Tmigd1, Fbp1, Igkv8-30, Igtp, Ggt1, Saa1, Slc13a2, Slc13a1, Rps28, Chgb, Defa29,
Krt20, Zg16, Lypd8, Slc6a8, Nat8, Gm9790, Ahcyl1, Anpep, Klf4, Rpl9, Alpi, Rpl18a, Mgam, Sgk1, Tff2, Rps19, Slc28a2, Tnip1, Eci2, Tstd1, Slc10a2, Enpep, Reg1, Gal3st2, Ociad2,
Defa5, Rnf128, 1200016E24RIK, Rps24, Rpl28, Rpl32, Igh-VJ558, Sult1d1, Selenop, Ca2, Gm4076, Rpl3, Abcg2, Rps20, Raph1, Eef1a1, Muc17, LOC100504952, Rbm3, Rps18-ps6, Rps7, Nherf1, Ada, Socs3, Rpl37rt,
Lyz1, Defa-rs10, Gmds, Slc6a19, Creb3l3, Hmgcs2, Defa24, Nat8f5, Slc26a6, Slfn4, Xbp1, Gkn3, Rpl36, Saa3, Tax1bp1, 3930401B19Rik, Ctss, Ppp1cc, 1200015M12Rik, Asns, Slc51b, Rpl14, Hint1, Gm16409, Calm1,
Rps8, Mir22hg, AY761184, Phgr1, Il18, Slc4a7, Ly6a, Marchf7, Dgat1, Rpl34, Spint1, Ca9, Rps29, LOC100048552, Rpl41, 2200002D01Rik, Ucp2, Adh1, Cyp4b1, Smpdl3a, Slc5a1, Hadha, Rps27rt, Atp6v0c, St14,
Rpl17-ps10, Rplp2, Eif3f, Rpl23, Rps14, Rpl38, LOC100044627, Erbb3, Clec2h, Rps12, Fam162a, Rpl37a, Ezr, LOC630855, Rpl13a, Rrbp1, Lgals3, Usp18, Prr13, Rps16-ps2, Smpdl3b, Tkt, Rplp0, Acaa2, Slc26a3,
Lgals9, Slc27a2, Defa22, Ptgr1, Gml2, Rpl17-ps9, Nfkbia, Reep6, Rps18, Oasl1, Efhd2, Rpl35, S100a11, Ifit1, E430024C06RIK, Cirbp, Rps26, Plac8, Mvp, MARC2, Smad4, Xist, Jund, Rps23, Iglc3,
Ncoa4-ps, Guca2b, Gm6402, Dmbt1, Isg15, 2310065H11Rik, Tmbim6, Papss2, Arg2, Rplp1, Rps3a1, Lcn2, P4hb, Ifit1bl1, Mgst1, AI747448, Bag1, Hnrnpul1, Mep1b, Dgat2, Fabp2, Gm10269, H2-T23, Anxa13, Tmem45b,
Pmaip1, Ccl20, Mttp, Slc25a28, Mapk13, H1f0, Rps27a, Pigr, Atp2b1, Akp3, Slc40a1, Snhg8, Slc2a5, H3f3b, Mptx1, Prap1, Aldh9a1, LOC100504949, Slc2a2, Eif6, Sprr2a1, Neat1, Rpl4, Rnase4, Tmem98,
Adh6a, Ywhaz, Cyp3a11, Eps8l3, Apoc2, Rpl31-ps12, Ptprr, Rpl36a, Zfas1, Lad1, Sar1b, Eef2, Gsdmd, Fabp1, Akr1b7, Xdh, Ubald2, Cyp3a13, Reg3b, Serpinb1a, Pex11a, Aldob, Gm5805, Enpp3, Gm10268,
Gm12191, Rps11, Snx17

Down-regulated or lower (347):
2010106E10Rik, Aadac, Aamdc, Acaa1b, Acat1, Acsl5, Actg2, Adamdec1, Agr2, Aldh1a1, Amy2a4, Ang4, Anxa4, Aoc1, Apoc3, Apol7a, Apol7c, Arf1, Arl6ip1, Asah2, Atp5f1a, Atp5f1c, Atp5f1d, Atp5f1e, Atp5mc1,
Atp5mc3, Atp5me, Atp5mf, Atp5mj, Atp5mk, Atp5pb, Atp5pd, Atp5pf, Atp5po, Atp6v0e, Atp8b1, Azin1, B2m, B4galnt2, Banf1, BC031181, BC094435, Bkgd, Bpnt1, Bsg, Bst1, Bud31, Ca4, Calm2, Calml4,
Calr, Capns1, Cpb1, Casp1, Casp7, Cd55, Cd74, Cdc42, Cdh17, Ceacam1, Ceacam2, Cel, Cela1, Cela2a, Cela3b, Ces2a, Ces2b, Ces2c, Ces2e, Cgref1, Chchd10, Chchd2, Chordc1, Ciao2a, Cib1,
Ckb, Ckmt1, Clca1, CLCA4, Cldn15, Clps, Clrn3, Coa3, Col3a1, Col4a1, Col6a3, Copz1, Cox4i1, Cox5a, Cox6a1, Cox6b1, Cox7a1, Cox7a2, Coxfa4, Coxfa4l3, Cpa1, Cps1, Cs, Gip, Scp2,
Ctnnb1, Ctrb1, Ctrl, Cubn, Cyb5a, Cyb5b, Cyc1, Cyp2b10, Cyp2c55, Cyp2c65, Cyp2d26, Cyp4a10, Cyp4f14, Cyp4f16, Cyp4v3, Dbi, Ddc, Ddx17, Dhrs1, Dhx15, Dio1, Dnaja1, Dnajb9, Dnase1, Dsc2,
Dsp, Dstn, Dusp6, Dynll1, Eci3, Eef1g, Egln3, Eif4a2, Eif5a, Elf3, Emc2, Emg1, Eno1b, Epcam, Erdr1x, Ero1a, Fat1, Ftl1, Gapdh, Ghitm, Cycs, Gm10221, Gm12481, Gm13363, Gm16374,
GM20253, Gm3150, Gm3579, Gm5526, Gm6788, Gm8225, Gng12, Gpx1, Gpx2, Gsdmc, Gsdmc2, Gsdmc4, Gsta1, Gstk1, Gstm3, Gsto1, Gstp1, Gvin5, H2ac23, H2bc22, H2bc4, Hba-a2, Hbb-b1, Hmgn2-ps1, Hnf4g,
Hnrnpab, Hnrnpu, Hsp90aa1, Hsp90ab1, Hsp90b1, Hspa1b, Hspa5, Hspa8, Hspd1, Hspe1, Hsph1, Ifi27l2b, Igsf23, Il13ra1, Il33, Immp1l, Itln1, Kdg4, Rbp2, Kitl, Klhl9, Kpna2, Lamtor5, Lap3, Laptm4a,
Lct, Ldha, Lgals1, Lgals2, Lpcat3, Lypd8l, Manf, Maoa, Maob, Mcfd2, Mcpt1, Mcpt2, Mdh1, Mep1a, Mgat4c, Micos10, Mien1, Mme, Morf4l2, Ms4a8a, Mtch2, Muc2, Myl6, Myl9, Naaladl1,
Nadk, Naip5, Ndufa13, Ndufa3, Ndufa5, Ndufa8, Ndufa9, Ndufb11, Ndufb3, Ndufb4c, Ndufb5, Ndufb6, Ndufc1, Ndufs1, Ndufs3, Ndufs5, Ndufs6, Ndufs7, Ndufs8, Ndufv2, Ndufv3, Nedd8, Nop10, Nsfl1c, Nts,
Oat, Oaz1-ps, Olfm4, Pcbp1, Pccb, Pcna, Pdha1, Pepd, Pfn1, Pgam1, Pgd, Pgk1, Pgrmc1, Pla2g4c, Plbd1, Pls1, Pnlip, Pnliprp1, Pnliprp2, Pnp, Pnp2, Ppia, Ppp1ca, Ppp4c, Prdx1,
Prss1, Prss2, Prss3b, Psenen, Psma4, Psmb4, Psmb5, Psmb7, Psmd8, Pmp22, Ran, Ranbp1, Reg2, Reg3a, Reg4, Retnlb, Retsat, Rfk, Rnase1, Rnf5, Rpl39-ps1, Rpl7a, Rps27l, Rsrp1, S100g,
Scd2, Scin, Sdhb, Serp1, Skp1, Slc16a1, Slc5a4b, Slc7a7, Smdt1, Snrpd2, Snx3, Sparc, Spcs2, Spink1, Spink4, Sptssa, Srsf1, Ssr3, St3gal4, Sult1b1, Tagln, Taldo1, Tax1bp3, Me1, Timm13,
Tma7, Tmco1, Tmem208, Tmsb4x, Tpi1, Trim31, Try5, Tsc22d1, Tuba1a, Tuba1b, Tvp23b, Ubc, Ugdh, Ugt2b34, Uqcr11, Uqcrb, Uqcrc2, Uqcrfs1, Uqcrh, Vdac3, Vil1, Ywhaq

Study: GSE18327
